Organism: Homo sapiens
Source: Harmonizome dataset NIBR DRUG-seq U2OS MoA Box Gene Expression Profiles
Set type: drug perturbation
Association: gene-drug perturbation associations by differential expression of gene following drug perturbation
Measurement: gene expression by RNA-seq

Increased expression (17):
- RPS15 (ribosomal protein S15)
- KRT81 (keratin 81)
- FAU (FAU ubiquitin like and ribosomal protein S30 fusion)
- RPS5 (ribosomal protein S5)
- BLVRB (biliverdin reductase B)
- TAGLN (transgelin)
- RPL37A (ribosomal protein L37a)
- RPL18A (ribosomal protein L18a)
- LGALS1 (galectin 1)
- ATOX1 (antioxidant 1 copper chaperone)
- SH2D4B (SH2 domain containing 4B)
- YDJC (YdjC chitooligosaccharide deacetylase homolog)
- MYL2 (myosin light chain 2)
- PSMB6 (proteasome 20S subunit beta 6)
- CSNK1E (casein kinase 1 epsilon)
- ROMO1 (reactive oxygen species modulator 1)
- UQCC3 (ubiquinol-cytochrome c reductase complex assembly factor 3)

Decreased expression (17):
CLDND1, DHRS2, MAGEF1, SIPA1L1, MACF1, HNRNPA2B1, YBX1, DIMT1, COPS7B, ID1, CASP3, ADI1, SURF4, DBI, EIF1, TIPRL, COMMD3-BMI1

Set: AE-11-VB80_0.1uM
Dose=0.1uM, N-[(2s,3r)-3-Hydroxy-1-(Hydroxyamino)-1-Oxobutan-2-Yl]-4-(Phenylethynyl)benzamide (Novartis, 59697614)
Link: https://pubchem.ncbi.nlm.nih.gov/compound/59697614
